Organism: Homo sapiens
Source: Harmonizome dataset CMAP Signatures of Differentially Expressed Genes for Small Molecules
Set type: small molecule perturbation
Association: gene-small molecule associations by differential expression of gene following small molecule perturbation
Measurement: gene expression by microarray

Increased expression (97):
COA1 KMT5A BIN1 VARS1 PKD1L1-AS1 SERTAD3 SIPA1L3 ZNF34 TMCC1 RPAIN PRR7 GPATCH2L TRMO PDK2 ATP7A SMAD5 PKNOX1 RUNX1-IT1 MGAT2 MMP13 MBTD1 SOD3 OGFOD3 PDE4D RBFOX1
PLIN2 AP5Z1 IRF1 ZNF286A DRC4 GK CEACAM5 ANAPC5 F3 CYP2E1 H2AX SLC5A3 ERMAP RUNX1 C10orf88 KCTD20 HNF1B SOX13 FAM163A PTPN18 ZHX2 ZFYVE9 SHISAL1 CACNB3 FZD1
SCD LRRC41 COPS8 DGCR11 KDM4B DMAC2L ZNF675 COL3A1 RABEP1 SOCS6 PPP4R3B RAB33B ARHGDIA MTHFR HOMER3 SYT17 SSBP2 PI4K2A TTC33 CNPY4 GNL3LP1 LMNB1 ZRSR2 LRP6 RNF19B
STBD1 COL13A1 FBN2 SERPINA1 SGSM3 ALDH7A1 CXCL3 LOC644450 ATXN3 APC ASAP3 PKD1 TBL3 HOMER2 FKBP8 NR4A1 UNC45A GADD45B TMCO6 TNC CIDEB LMNA

Decreased expression (99):
F8, DHX38, CHKB, FOXC1, VWA1, CLDN15, HOXA4, TRIP10, NLK, RPUSD2, MTRF1, HYAL3, SCARA3, KISS1, TRAPPC14, CASP8AP2, SLC31A2, MISP, UBQLN4, ASH1L, SECTM1, AFAP1, HLX, METTL22, OPLAH,
HOXC8, NKX3-2, CNTNAP1, MTG1, HERC5, TESPA1, MFSD11, KPTN, PCBP4, ARHGEF10L, CHML, TOR4A, ACADSB, FGGY, RCBTB2, ERN2, TOP6BL, PGCKA1, SDF2, HMGB3P1, AXIN1, ZNF85, SLC35C1, OCLN, KIAA0513,
TMCC2, PTGER2, KATNBL1, TRIM66, POLR3D, NBEAL2, USP39, CEMIP, METTL25B, TMEM131L, CCNO, PRKX, CNGB3, HDAC4, SUSD6, AUH, FUZ, BIRC3, RAB17, ANKRD13C-DT, USB1, RAD54L2, ENTPD5, ABTB2, OLFML2A,
EFNA1, MFSD12, LRP5L, PIEZO1, TRABD, TIGD6, CARD8, FAF1, LZTR1, EDC4, DET1, RIN1, MCM9, CEMIP2, RHOB, ZNF273, ARMC6, RNF38, COLGALT2, ZBTB39, JCAD, MPP3, ZXDC, PTK6

Gene list: articaine-7272
